Organism: Homo sapiens
Source: Enrichr library LINCS L1000 Chem Pert
Set type: genes differentially expressed after treatment with a drug or compound
Resource: https://clue.io/

Up-regulated or higher (92):
- ABR (ABR activator of RhoGEF and GTPase)
- ADCK2 (aarF domain containing kinase 2)
- ADRA1A (adrenoceptor alpha 1A)
- AHCYL2 (adenosylhomocysteinase like 2)
- AK2 (adenylate kinase 2)
- AOC3 (amine oxidase copper containing 3)
- AOX1 (aldehyde oxidase 1)
- APMAP (adipocyte plasma membrane associated protein)
- ARPP19 (cAMP regulated phosphoprotein 19)
- ATP6V1D (ATPase H+ transporting V1 subunit D)
- AURKA (aurora kinase A)
- BNIP3 (BCL2 interacting protein 3)
- BTBD7 (BTB domain containing 7)
- C1QA (complement C1q A chain)
- C1QB (complement C1q B chain)
- C2CD2L (C2CD2 like)
- CACNA1D (calcium voltage-gated channel subunit alpha1 D)
- CACNA1F (calcium voltage-gated channel subunit alpha1 F)
- CALCRL (calcitonin receptor like receptor)
- CAPN9 (calpain 9)
- CCDC144A (coiled-coil domain containing 144A)
- CCDC86 (coiled-coil domain containing 86)
- CCKBR (cholecystokinin B receptor)
- CCNA1 (cyclin A1)
- CCND1 (cyclin D1)
- CCND2 (cyclin D2)
- CD8B (CD8 subunit beta)
- CDC14B (cell division cycle 14B)
- CDKN1C (cyclin dependent kinase inhibitor 1C)
- CDKN2A (cyclin dependent kinase inhibitor 2A)
- CFH (complement factor H)
- CHRDL1 (chordin like 1)
- CLEC4A (C-type lectin domain family 4 member A)
- COL1A1 (collagen type I alpha 1 chain)
- COPS7B (COP9 signalosome subunit 7B)
- COPS8 (COP9 signalosome subunit 8)
- CPNE6 (copine 6)
- CREG1 (cellular repressor of E1A stimulated genes 1)
- CRH (corticotropin releasing hormone)
- CRISP1 (cysteine rich secretory protein 1)
- CTNNA1 (catenin alpha 1)
- CXCL10 (C-X-C motif chemokine ligand 10)
- DHRS12 (dehydrogenase/reductase 12)
- DMAC2 (distal membrane arm assembly component 2)
- DMTN (dematin actin binding protein)
- DNAH3 (dynein axonemal heavy chain 3)
- DPM2 (dolichyl-phosphate mannosyltransferase subunit 2, regulatory)
- DR1 (down-regulator of transcription 1)
- DST (dystonin)
- EMG1 (EMG1 N1-specific pseudouridine methyltransferase)
- EPS8L1 (EPS8 signaling adaptor L1)
- ETV2 (ETS variant transcription factor 2)
- FBXL12 (F-box and leucine rich repeat protein 12)
- FBXO9 (F-box protein 9)
- FUT1 (fucosyltransferase 1 (H blood group))
- GABBR1 (gamma-aminobutyric acid type B receptor subunit 1)
- GBE1 (1,4-alpha-glucan branching enzyme 1)
- GNAI3 (G protein subunit alpha i3)
- GNB5 (G protein subunit beta 5)
- IL16 (interleukin 16)
- ITGB3 (integrin subunit beta 3)
- KIAA0753 (KIAA0753)
- KLHL35 (kelch like family member 35)
- LHX1 (LIM homeobox 1)
- MAP3K4 (mitogen-activated protein kinase kinase kinase 4)
- MAPK9 (mitogen-activated protein kinase 9)
- MCOLN1 (mucolipin TRP cation channel 1)
- MELK (maternal embryonic leucine zipper kinase)
- NEUROG3 (neurogenin 3)
- NOLC1 (nucleolar and coiled-body phosphoprotein 1)
- NPY (neuropeptide Y)
- NR2F6 (nuclear receptor subfamily 2 group F member 6)
- PAGR1 (PAXIP1 associated glutamate rich protein 1)
- PLS1 (plastin 1)
- PMAIP1 (phorbol-12-myristate-13-acetate-induced protein 1)
- PMPCA (peptidase, mitochondrial processing subunit alpha)
- PNLIPRP2 (pancreatic lipase related protein 2 (gene/pseudogene))
- PPIG (peptidylprolyl isomerase G)
- PSMA7 (proteasome 20S subunit alpha 7)
- RARB (retinoic acid receptor beta)
- RELB (RELB proto-oncogene, NF-kB subunit)
- RETREG2 (reticulophagy regulator family member 2)
- SDHAF3 (succinate dehydrogenase complex assembly factor 3)
- ST3GAL6 (ST3 beta-galactoside alpha-2,3-sialyltransferase 6)
- STUM (stum, mechanosensory transduction mediator homolog)
- STX1A (syntaxin 1A)
- TAF7L (TATA-box binding protein associated factor 7 like)
- ZNF586 (zinc finger protein 586)
- ZNF783 (zinc finger protein 783)
- ZNF787 (zinc finger protein 787)
- ZNHIT2 (zinc finger HIT-type containing 2)
- ZNHIT3 (zinc finger HIT-type containing 3)

Down-regulated or lower (68):
NOSIP, PTPN1, ARHGAP25, PCM1, ACVR1, RNMT, IL4R, BMP4, BCR, TCF3, TMEM258, CXCR4, HOXA10, LINC01565, DDX31, GABRR2, NUSAP1, C1orf56, PSMD2, DMAC2L, RECK, KNOP1, DPY19L2P2, HTR3A, MAPKAPK2,
BAHCC1, LPGAT1, CBS, RFX5, BTK, CASK, GFER, FHL2, RUVBL1, ADSS2, CASP6, TP53BP1, ARAP3, BPHL, PLXNA1, JMJD6, H3C8, ATP6V1D, COPZ1, RPL18, CDH2, HLA-DMA, CD207, CISD1, ADSL,
SH3BP5, DNPH1, ACSBG1, ACTR2, ALX3, CSPG5, CDK5RAP3, PCLAF, JPT2, G3BP1, FGA, METRN, HRC, FOXO1, DDX28, BHLHE40, BLK, DDX3X

Gene list: CPC013 A375 6H-vorinostat-10.0
